# sirolimus-1022

Organism: Homo sapiens
Source: Harmonizome dataset CMAP Signatures of Differentially Expressed Genes for Small Molecules
Set type: small molecule perturbation
Association: gene-small molecule associations by differential expression of gene following small molecule perturbation
Measurement: gene expression by microarray

Increased expression (99):
ABCA2, ABCD4, ADAP1, AMT, ANKRA2, APOLD1, B4GALNT1, BLNK, C10orf95, CA4, CAPN9, CBX7, CCDC28A, CCDC57, CCNG2, CCP110, CCPG1, CDC25C, CDC42EP2, CDK19, CNNM2, COQ8A, DMXL2, DVL2, EHMT1,
ENPEP, EPHX2, ERCC6, ERP44, ETAA1, FAM114A2, FLJ42627, GPER1, GSDMB, HBP1, HDAC7, HEG1, HFE, HLA-DRB6, HLA-F, HSPA1L, IRS2, KAZALD1, KCNAB2, KDSR, KLHL24, KMT2A, LAMC2, LIMCH1, LINC00339,
LRRFIP1, LSM14B, MACF1, METTL25B, MID1, MSRB2, MTRF1L, MYOF, MZF1, NEAT1, NF1, NFX1, NKX3-2, PBX2, PBXIP1, PHEX, PMS2P2, PPP1R14D, PPP1R15A, PRSS16, PVT1, QTGAL, QTRT1, RALGDS, RGS10,
RIN2, RPS6KA5, RTN2, SCAPER, SFI1, SIDT2, SLC48A1, SLC9A8, SNX29, ST3GAL5, TGFB2, TJAP1, TRIO, TRPC1, TXNIP, VPS50, ZBTB44, ZNF33B, ZNF34, ZNF446, ZNF589, ZNF606, ZNF747, ZNF821

Decreased expression (99):
ABHD17B, ACTR8, ADPRM, AFAP1, AHCTF1, ANKEF1, ASCC2, ATAD3A, BCORL1, BMP4, BTBD2, CASP3, CCDC86, CCDC88C, CDC42EP1, CEP72, CHAC1, CHUK, CIDEC, CLCN2, CLSPN, CPPED1, CPTP, CRY2, CYP27B1,
DDIT3, DDX21, DDX54, DGCR11, DIXDC1, DYNC2H1, EAF2, EGLN3, EIF5A2, ENTR1, EXOSC9, FAM50B, FBXL6, FKBP5, FLRT3, FOSL1, GFOD1, GJA1, GLS2, GPRC5C, GRTP1, GUF1, H2BC11, HCFC2, HOMER1,
HYAL2, IFRD1, IP6K1, IPPK, ITPKC, KCNF1, KCNN4, KRT15, LCP1, LIG4, LINS1, MAFG, MAP1S, MAP3K6, MFSD12, MIR22HG, NOP2, ODF2, PHLDA3, PPAN, RARS1, RECQL4, RFNG, RGS19, RNF121,
RRP9, RRS1, SCAI, SEMA4D, SGK1, SH2B2, SLC26A6, SPATA2L, SPIDR, SPRYD7, STRN, STX5, TANC2, TARS1, THAP4, TIMM50, TMEM62, UTP20, WDR4, WDR43, XRCC3, ZBTB3, ZNF41, ZNF770
